Alosetron
Homo sapiens, Enrichr library LINCS L1000 Chem Pert Consensus Sigs

Set type: genes differentially expressed after treatment with a drug or compound
Resource: https://maayanlab.cloud/sigcom-lincs/#/Download

Up-regulated or higher (247):
ABLIM1, ACOX2, ADAM10, ADAMDEC1, ADGRG6, ADM, ADORA2B, AHCY, AHNAK, AHNAK2, AKR1A1, ALDH1A1, ANPEP, ANXA1, ANXA10, ANXA2, APEX1, AQP3, ARNT2, ARSJ, ASAP2, ATP10D, ATRN, AXL, BEX1,
BLNK, BTBD3, CALR, CAMKK2, CAST, CCDC68, CD164, CD40, CD58, CD74, CDC42EP3, CDC50A, CDK14, CEP55, CEP70, CHD8, CHP2, CHST1, CITED2, CLCA1, CLEC5A, CMPK1, CNN3, CPA4, CTSE,
CTSH, CXADR, CYFIP1, CYP4B1, DCK, DDRGK1, DDT, DDX3X, DEFA5, DEFA6, DENND2D, DGCR2, DIO1, DKK1, DNAJA3, DNMT1, DPYD, DRC9, EIF3G, EMP1, EMX2, ENO2, EPS8, EREG, ERGIC3,
ESR1, ETHE1, EXT1, EXTL2, EZR, FABP6, FAM111A, FAM3C, FAM50B, FBL, FCGBP, FGFR2, FOXE1, FZD6, GABRP, GALNT12, GATA3, GINS1, GLIPR1, GNG11, GRAMD1C, GRWD1, GTPBP8, HDHD5, HHEX,
HLA-B, HLA-DRA, HLA-DRB1, HOXC6, HPN, HSPA4, HTRA1, ID1, ID3, IL7, ITGB3, KANK1, KCTD12, KLHL9, KRT15, KRT18, KRT19, KRT7, KRT8, LEPROT, LGALS2, LOX, LOXL2, LPAR6, LYN,
MAGEA12, MAGEA3, MAGEA6, MAGEC2, METTL17, METTL4, MGAM, MICALL1, MMP12, MMRN1, MOK, MRPS2, MRTFB, MTCL1, MUC16, MX2, MYOF, NAV2, NDP, NEDD9, NETO2, NR1H2, NRGN, NRP1, NRXN3,
NT5E, NXT1, ORC1, OSBPL10, P3H2, PARP2, PAWR, PDGFC, PGC, PID1, PIK3CA, PIN1, PLAAT4, PLAC8, PLCE1, PLEKHJ1, PLOD1, PLOD2, PLXNA2, PLXNB2, PMP22, POLDIP3, POLG2, POLR2I, PPBP,
PPFIBP2, PPOX, PRAME, PRKCSH, PRSS12, PSMF1, PTPRK, PTPRM, RAI14, RBM34, RCBTB2, RGS4, RIN2, RIPK4, RIPOR2, RNASE1, RPA2, RRS1, S100A10, SAXO6, SCAND1, SCGB2A1, SECTM1, SEH1L, SERPINA1,
SFRP1, SI, SLC25A38, SLC26A2, SLC27A3, SLC35F2, SLC3A1, SLC4A4, SLC7A7, SLC7A9, SMAD3, SNX13, SORBS2, SOX17, SPART, SPINK4, SPRED2, TACSTD2, TENM4, TEX10, TFAP2C, TGFBI, TGFBR2, THAP11, TKT,
TMPRSS2, TPBG, TRAF3IP2, TRAF4, TRIB2, TRIM2, TRMT13, TUBB2A, TXNL4B, UBE2L6, UFC1, UPK1B, UST, VDR, VPS16, VRK3, WDR74, WEE1, WFDC2, XK, ZNF395, ZNF580

Down-regulated or lower (248):
ABCA5, ABCA8, ACAT1, ACKR1, ACTA1, ACTA2, ACTC1, ACTN2, ADH1B, ADIPOQ, AGR2, AGT, AK1, ANGPTL2, ANO1, ANOS1, ANXA3, AOC3, AP3S1, APOC1, APOD, ARG1, ARMCX3, ARPP19, ASPN,
ASS1, ATP1A2, ATP1B3, ATP2A2, ATP5ME, ATP9A, BEX3, BUD23, C1QTNF3, C1R, C7, CAMK2N1, CASP7, CCL21, CCND2, CD52, CDA, CDO1, CDV3, CES1, CFD, CFH, CHAC1, CHODL, CHP1,
CHRDL1, CKM, CLDN3, CLGN, CLIC5, CLU, CNMD, COCH, COL3A1, COMP, CORO1A, COX6C, COX7A1, CPT1A, CRCT1, CRISPLD2, CRK, CRYAB, CSRP1, CSRP3, CST1, CTSK, CTSW, CXCL12, CXCL13,
CXCL8, CYB5R1, CYCS, CYP51A1, CYTL1, DBI, DCAF10, DCN, DES, DHRS7, DLD, ECM1, EDNRA, EGR2, EGR3, EIF1AY, EIF5, ELN, ENPP1, ENPP4, FABP4, FABP5, FASN, FBLN2, FDPS,
FHL1, FRZB, G0S2, GAL, GAS1, GGH, GM2A, GNAI1, GNAL, GPM6B, GPX2, GPX3, GRP, GSTM3, HDGFL3, HIGD1A, HMGCS1, HNRNPL, HOMER1, HSD11B1, HSD17B7, HSDL2, HSPA2, HSPB7, HSPB8,
HTR2B, IDI1, IFI27, IFI6, IFITM1, IGF1, IGHMBP2, INHBA, ISOC1, ITM2A, JPT1, KDM5D, KIF14, KLF10, KLF6, KLHL41, KLK10, KLK11, L1CAM, LAMC2, LCN2, LGALS3BP, LPL, LUM, LYPLA1,
MAP4K4, MAPT, MB, MFAP4, MOXD1, MREG, MSMO1, MSRB2, MTERF3, MTUS1, MYBPC1, MYH11, MYH2, MYL1, MYL2, MYOZ1, N4BP2L2, NAMPT, NDUFS1, NEBL, NPC1, NR4A1, NRCAM, NSDHL, NUTF2,
PALLD, PCOLCE2, PDE4DIP, PDGFRB, PDLIM3, PDLIM5, PIP, PLA2G2A, PLIN1, PLN, PPIF, PPP1R1A, PTGDS, PYGM, QPRT, RAB11FIP1, RAB9A, RARRES2, RBP1, RBPMS, ROBO1, RRAGD, SCD, SELE, SERINC5,
SERPINA3, SERPINF1, SFRP4, SGCG, SH3BGR, SIRT3, SIX1, SLC12A2, SLC16A6, SLC25A28, SLN, SLPI, SLURP1, SNX7, SOD3, SORBS1, SORBS3, SPRR2B, SRPK2, SRPX, STK10, STUB1, SUPV3L1, TAGLN, TGFB3,
TGM3, THBS2, THBS4, TIMM17A, TIMP3, TNFAIP6, TNNC1, TNNI1, TNNT1, TSPAN8, TTC39A, TTN, TUBA1A, TYRP1, UCHL3, UFM1, VAT1, WFDC1, WIPI1, ZIC1, ZKSCAN1, ZNF185, ZNF589
